CPC002 HA1E 24H-flufenamic acid-10.0
Homo sapiens, Enrichr library LINCS L1000 Chem Pert

Set type: genes differentially expressed after treatment with a drug or compound
Resource: https://clue.io/

Up-regulated or higher (162):
DNAI2, MLN, ETF1, POU4F3, ENPP1, DNMT1, KLHL22, CTNNAL1, TBC1D1, IGFALS, COPS7B, MEAK7, TADA3, ETS1, ELOVL6, LRTM1, KCNK5, TRAPPC6A, PRR14, TXNRD1, SPICE1, IL13RA1, KDM4A, PSG3, POU3F2,
SOS2, IDS, ZWINT, PRNP, POU4F2, NPHS1, CPSF4, SIGLEC8, NR4A2, P2RY13, ZBTB24, DLD, HUNK, ARHGEF12, TBX10, RB1, TJAP1, ST8SIA2, ACTL7A, NRG1, INO80B, APMAP, PRPF4, ABCB6, PLPBP,
HLA-DRA, PCSK2, WSB1, NR3C1, PCNA, CYP2E1, KRAS, IQSEC3, HUS1, CTTN, RBKS, USP15, TMEM161A, WFDC8, CMAS, KCNF1, ITGA2B, PHKA1, NRIP3, HERPUD1, GMNN, TIMP3, SNX11, HSPG2, LGR4,
CXCR4, TNFRSF9, COCH, LRP3, XPNPEP1, ACD, CAD, PKLR, DKFZP434A062, CPOX, PPIC, TAPBPL, IGHMBP2, KIF22, IL12A, ADCY9, KCNS1, IREB2, ZNF783, PLEKHH3, ZNF33B, CEP76, LDLRAP1, PTMA, MPZL1,
NRXN2, CXCR5, PRPSAP2, AOX1, PLCE1, NPRL3, CPD, CDC14B, NEUROD6, NPEPL1, IMPG1, DYRK3, EID1, PEBP1, RPA1, ENDOU, LIMCH1, PHACTR1, KAZN, SERPINA6, PLXNB2, KATNA1, PDE4DIP, MOG, KIAA0894,
UBR7, WASHC3, BRD3OS, XPO6, MAT2A, OSBPL7, MLEC, MTMR4, NTRK2, SYNRG, TOMM34, MSX1, RREB1, PGAM1, KIR2DS5, HMGA2, KRT6A, LHX1, DYNC1LI2, MARS1, HACL2, FASTKD5, REEP4, TMEM62, PATJ,
NPTN, MPP3, SERPINB13, RPAIN, NPAS2, PSMD10, PAH, ITSN1, KAT7, PAX4, ENOSF1, COPS8

Down-regulated or lower (91):
CHI3L1, CLDN7, CSTF1, MAST2, SPX, ZNF862, CAPRIN2, REX1BD, DHRS2, ADO, CCDC33, KLF3-AS1, HSD17B12, AURKA, GPATCH8, CALM1, CEP83, PRB1, BLK, ACACB, CCR9, C6orf62, BBX, CENPM, ARL4C,
ACYP2, CRYZ, NTRK2, HDLBP, ALDH18A1, FAM163A, DHRS12, EGR4, NXT1, ABHD5, CALCOCO1, ATPAF2, FBXW7, CHKA, ATP9B, BLOC1S1, ELAVL1, GGA1, DOK4, PVRIG, HCG4, DSCR4, NMT1, HESX1, DNAL4,
ZNF91, ARTN, MYDGF, BABAM2, ERG, CALCB, ADSS2, AP4E1, SGCB, CDH2, VPS28, ILK, E2F4, DBR1, PRCP, CEP135, PUM2, ZNF287, ADCY2, PRKAR1B, PRKAR1A, EHD1, WIPI1, CPSF1, CPS1,
AKR1C1, ESRRA, ARPP19, ST3GAL5, APC2, CYTL1, GATA3, CCDC59, DEPDC5, GNL3L, GH1, C11orf71, AGAP2, DCHS2, BLNK, HADHB
